Set: LJP005 BT20 24H-CGP-60474-0.12
Species: Homo sapiens
Database: Enrichr library LINCS L1000 Chem Pert
Set type: genes differentially expressed after treatment with a drug or compound
Resource: https://clue.io/

Up-regulated or higher (49):
AIF1, AK4, ALB, ANXA5, BCL6, BEX1, BEX3, CFP, CHERP, COL6A1, CPVL, CST3, DNTTIP2, EIF4B, EPHX1, ERBB4, FASTKD5, FUCA1, GLIPR1, GPM6A, GRAMD4, H2BC12L, HMOX1, IDS, IGF2BP3,
IL10RA, KHDC4, LY86, MAFB, MCTP1, MICB, PAK6, PDGFC, PDK4, RAP2C, RBP1, REEP5, SAT1, SCD, SH3GL3, SLC1A3, SLC35A3, SLC39A6, TMOD1, TMSB15A, TSPAN6, WT1, YTHDF1, ZBTB18

Down-regulated or lower (84):
ADAM10, ADGRG6, AK1, AMIGO2, APOD, ATF5, ATMIN, ATP1B1, AZGP1, BTG1, C2CD5, CCNB2, CD200, CD24, CD58, CDC20, CDC25B, CEACAM6, CTBP2, CXCL13, DCN, EGFR, ELF3, ERBB2, FCGBP,
GABRP, GALE, GPRC5A, HOXB7, HPGD, HSD17B11, HSD17B2, HSPA8, IGHD, IGHM, IGKV1-5, IGKV4-1, IGL, IGLJ3, IGLV2-23, IGLV3-19, IGSF3, ISG20, ITGA6, JCHAIN, KLF5, KRT15, KRT5, LCN2, LTF,
LXN, MAGEA12, MAGEA3, MAGEA6, MALL, MMP12, MTHFD2, MTUS1, MUC5B, NMI, NT5E, OAS1, OLFM4, PLPP2, POU2AF1, PRKCD, PROM1, PSMB8, PSMG1, PXDN, RALB, RARRES1, RCAN1, S100A7, S100P,
SLPI, SMC4, TCF12, TMX4, TOP2A, TPM1, TUBA1A, TUBB6, UAP1
